# Pro-Angiogenic Ginsenoside Rh1 Leakage GSE116121 4

Organism: Homo sapiens
Source: Enrichr library RNAseq Automatic GEO Signatures Human
Set type: genes differentially expressed between conditions of a GEO RNA-seq study

Up-regulated or higher (250):
ABL2, AC005077.14, AC006011.4, AC008522.1, AC112198.1, AC112497.1, AC138517.6, ACADL, ADAMTS1, ADAMTS18, ADAMTS9, AKR7A2, AMOTL2, AOPEP, ARFGAP1, ARHGAP20, ARID5A, BACH1, BCAS2P2, BCL6, BET1L, BMP2, BRD9, BSCL2, BTBD10P2,
C2CD4B, CCL2, CDC20B, CDC42EP1, CEMIP2, CH17-431G21.1, CHST11, CITED2, CLDN14, CMC2, CMKLR1, CNKSR3, CNST, COL10A1, CPEB4, CSF2RB, CTBP2P8, CTC-435M10.3, CYB561, CYP4F30P, DCC, DGKD, DHRS4, DISP2, DLC1,
DNMBP, DOC2B, DOLK, DUS3L, DUS4L, DUXAP9, EEF1A1P4, EEF1A1P5, ELL2, ERRFI1, EVA1B, EXOSC5, F3, FAAP100, FAHD2B, FAM156B, FAM78B, FAM9A, FAT2, FBXO32, FILIP1L, FOSL2, GADD45G, GALNT17, GATA6,
GEM, GNG3, GNL3LP1, GPR75-ASB3, GTF2H2B, H4C15, HAUS4, HECW2, HFM1, HIGD1B, HIVEP2, HLX, HMGXB3, HS3ST5, HSD3B7, HSPD1P11, ICAM1, IFI27, IGFL2, INHBA, INTS4P1, IQCJ-SCHIP1, JAG1, JMJD1C, KBTBD8,
KCNJ2, KDM4C, KIAA0513, KITLG, KLHL21, LA16C-306E5.2, LECT2, LRRC37A, LRRFIP2, MAP1S, MEF2C, MEF2D, MFSD12, MGAT1, MICAL2, MIF4GD, MMACHC, MTCYBP32, MTND6P32, MYCT1, NDRG1, NEDD4L, NEDD9, NEK10, NFIL3,
NKD1, NPIPA3, NR4A2, NR4A3, OPLAH, OSGEP, PADI4, PCDHGA2, PDCD6IPP1, PDE10A, PDE4D, PDE7B, PER2, PGAM1P11, PGAM1P5, PHLDB1, PIK3R1, PLPP3, PLXNA2, PPAN-P2RY11, PPFIBP2, PPIAP30, PPP1R15A, PPRC1, PPT2-EGFL8,
PRH1-PRR4, PTGS2, PTPRU, QSOX2, RALGAPA2, RCAN1, RELB, RGL1, RGS13, RP1-121G13.3, RP11-1174L13.2, RP11-162P23.2, RP11-290L1.4, RP11-291L22.9, RP11-317B17.4, RP11-380G5.3, RP11-384K6.6, RP11-44D5.1, RP11-462B18.1, RP11-507K12.1, RP11-529K1.3, RP11-583F2.1, RP11-58E21.1, RP11-635N19.2, RP11-687F6.4,
RP11-697N18.3, RP11-762H8.2, RP3-337H4.6, RP5-966M1.7, RPEP4, RPL17-C18orf32, RPL36AP15, RPL5P4, RPL7P21, RPL7P57, RPS10-NUDT3, RUNX1, SAMD4A, SEC61A2, SELE, SENP3, SERPINE1, SETP6, SIPA1L3, SLC35G6, SLC4A7, SLC7A1, SLC7A5, SLC9A1, SMIM11,
SORBS1, SOX17, SPDYE6, SRM, SRXN1, SSH1, SSR4P1, ST3GAL6, STC1, TACC2, TCAF2, TECRP1, TEFM, TEN1-CDK3, THBD, TIPE3, TMEFF1, TMEM139, TMEM14EP, TNFAIP1, TNFAIP3, TNS1, TRIB1, TRIB2, TSHZ1,
TSPYL2, TYW5, UACA, UBE2D3P2, ULBP2, USP36, UTP25, VGLL3, VGLL4, VSIR, WDR18, ZC3H12C, ZFP42, ZFPL1, ZGLP1, ZNF14, ZNF175, ZNF223, ZNF526, ZNF551, ZNF618, ZNF670-ZNF695, ZNF697, ZNF99, ZNRD2

Down-regulated or lower (250):
GBP6, NBPF2P, BCORL1, HPN, GOLPH3L, KCNH3, KIAA0232, ANG, FAM124B, PHF23, RP1-152L7.5, CEP350, GATA2, RNF146, CH17-296N19.1, NBPF19, HERC2P2, THSD1, DMXL1, UHRF2, ANKRD1, ABCA6, SCAMP1, ID3, CKS2,
PLXNC1, FAM185A, NCK1, ZFP36L1, NBPF9, STK38, THAP2, PGPEP1, ZMYM2, ZNF654, CH507-42P11.8, LNPK, DDX11L1, FRY, CNEP1R1, SUFU, MTCL2, STK26, ZNF749, APAF1, ZDHHC21, GIMAP2, MCOLN2, RP11-73M18.2, FOSB,
NKPD1, ZNF518B, SLC12A8, WDR44, KRCC1, RUMY3, RP5-994D16.11, MIEF2, ZNF449, ESRP2, AL513412.1, FBXO42, HAUS3, FSD1, NR4A1, UBN2, RP11-618P13.1, FNBP1L, NEDD1, ASPHD1, ZFP14, SAT1, PPP4R1L, MEX3A, ENO2,
G2E3, HES1, POLR2J4, TRIM46, AGO3, SHOC1, STIMATE-MUSTN1, ABC7-42418200C9.1, CDKN2B, DNAJB1, LRRC70, SPSB3, BCKDHA, RP11-468E2.4, ESYT3, SIMC1, LNX2, HCN3, AC079753.4, RP11-686D22.7, SORCS2, CYP26B1, BNIP3P17, MDM2, ZNF518A,
RPS29, LDLRAD2, NACC2, ZNF607, RP11-577H5.5, MYO7B, TOB2, ELOA3P, PLEKHG6, PSMC1P1, MCL1, NYAP1, RP11-958N24.2, DNAJB4, ZNF248, RESF1, RP11-292B8.2, GIT2, RAB43, RP11-726G1.1, AC002398.9, EFNA4, NDRG4, RP11-613M10.9, TSC22D3,
TRIM32, HYLS1, DISP1, TICAM2, CTD-2021K4.1, ANO8, KATNAL1, TSNAX-DISC1, UBE2W, MUC6, KIF3A, RNF144A, TMEM37, PLEKHO2, DEPDC1, FAM111A, TICRR, EIF4ENIF1, WDR47, USHBP1, RP11-641D5.1, SAMD9L, NBPF10, AC006486.9, MSL3B,
KBTBD7, SEC16B, RUFY3, PLA2R1, CATSPERE, DEPDC1B, ARID3A, ZNF300, BRWD1, GOLGA6L10, AC107983.4, GS1-115G20.2, AC011330.5, YY2, TMEM184A, CTD-2319I12.10, SOCS5, ID1, TBC1D3K, GSTT2B, KANSL1, GDPD3, SARM1, RPL13AP5, BTG2,
LRRC1, EPHA2, IMPG1, ADCY10P1, ZC2HC1A, MRPL51, B3GNT8, RSBN1, IER2, MINDY2, PFKFB2, TSC1, TMCC3, SPECC1L, APH1B, KAT6B, BRCC3P1, CCDC190, EPHA1, CICP3, AGO4, U2AF1L4, CDK7, SCML2, UBR2,
SANBR, VWA7, ZBTB18, HIC1, RP5-1021I20.4, PIERCE2, RP11-154D6.2, GDPD5, UBTD2, DIP2A, CIDEB, MAP2K6, RP11-12J10.3, FAM43A, PLEKHA8, CCSAP, ZBTB7B, RP11-80H18.3, AC240274.1, RP3-509L4.3, LDLR, ABCA7, ZNF846, NAGS, ZNF251,
ARL2-SNX15, NBPF26, PIK3CD, RP11-192N10.2, ZNF594, ARHGEF2, FBXL20, STAG3L1, DUSP1, DNAH5, OBI1, ARID4A, TNFSF13B, RP11-468E2.1, CENPS-CORT, PIK3IP1, EPHB4, RNF144B, GIMAP8, YPEL3, CAVIN2, STRN3, GPR161, RP11-298I3.5, TLDC2

Study: GSE116121
